LJP006 BT20 3H-MK-2206-0.12
Homo sapiens, Enrichr library LINCS L1000 Chem Pert

Set type: genes differentially expressed after treatment with a drug or compound
Resource: https://clue.io/

Up-regulated or higher (29):
ALOX5AP, APOD, ARID5B, BAX, BCL6, CADM1, CBLB, CD36, CHIC2, CLU, DEPP1, EGR1, ENPP2, FRY, FST, GALC, IGFBP5, INHBB, KDM3A, LAMP1, NEAT1, PDGFRA, PELI1, SCGB1D2, SERPINE1,
SESN1, SFRP1, TSC22D1, VCAN

Down-regulated or lower (14):
- HBEGF (heparin binding EGF like growth factor)
- SLC27A2 (solute carrier family 27 member 2)
- MAT2A (methionine adenosyltransferase 2A)
- AQP3 (aquaporin 3 (Gill blood group))
- C1orf116 (chromosome 1 open reading frame 116)
- S100A2 (S100 calcium binding protein A2)
- SRSF6 (serine and arginine rich splicing factor 6)
- SFN (stratifin)
- ME1 (malic enzyme 1)
- DEGS1 (delta 4-desaturase, sphingolipid 1)
- MALL (mal, T cell differentiation protein like)
- NRN1 (neuritin 1)
- SERPINB5 (serpin family B member 5)
- PCCB (propionyl-CoA carboxylase subunit beta)
